Organism: Homo sapiens
Source: Harmonizome dataset LINCS L1000 CMAP Chemical Perturbation Consensus Signatures
Set type: small molecule perturbation
Association: gene-small molecule associations by differential expression of gene following small molecule perturbation
Measurement: gene expression by L1000 assay

Increased expression (239):
AQP6, PPP1R26, HCP5, DNALI1, EEF1A1, ERMP1, GATA1, SDC4, CD19, SKIC2, LCN1, NEO1, CC2D1A, ZNF358, KRT5, PTDSS1, ZNF606, POMZP3, EPHX1, SLC48A1, AGO1, AVP, MDC1, ALDH3A1, TRAPPC9,
FANCG, BMP8B, GABRP, SELENBP1, CHST2, ASCC2, CYP2F1, SUN2, PSEN2, CPQ, TMEM8B, NAP1L4, SCGB1A1, CFAP46, ENDOG, ADRB2, PHF10, ALX3, TNFRSF13B, ANKEF1, NUDCD3, GFOD3P, SCNN1B, PRKX, HROB,
KRT15, RRP8, JHY, CDC14B, PPIEL, KLK11, PRKACA, ZNHIT2, XYLT2, TATDN2, BCL7B, KRT13, SOX5, KLRF1, FRAT1, SPATA20, EML3, UBOX5, NPRL3, TBC1D5, HGFAC, LUZP1, GAS6, DRC11, HMCES,
S100A6, CIZ1, BSCL2, PMAIP1, PPIE, RPL37A, TXNRD3, THAP12, FN3KRP, RCC1L, FBXO7, SIX1, TRIM44, ASAP2, CLOCK, FUT2, PTGES, SMARCA4, TBP, TPSD1, CTBP2, PARP3, C6orf47, TEX261, PTP4A2,
TTC38, SERPINB6, ITGB7, TRIM68, THNSL2, CACFD1, VPS41, TTC13, P3H2, TRIM13, TAPBPL, BAZ2B, PPP4R1, BCL2, YIPF2, FBXW4, NXN, EPB41L4A, NCSTN, C1QTNF1, AUTS2, CRYBB3, ABCA5, TPPP3, SLC16A5,
CFAP45, PTHLH, FECH, ARHGAP22, CISD1, NELFB, GFOD1, VCX2, HLCS, FGF18, SEC14L3, RPL23A, MTOR, NKX3-1, ZBTB16, PRAF2, FMO3, TSGA10, ADAMTSL2, SIPA1, EML2, PARP1, SCARB1, LALBA, KCNMA1,
THADA, COX15, ZNF785, WFDC1, ST3GAL4, ARAF, DNASE1L3, SMARCD1, WFDC2, PAOX, MTMR3, ACSM3, CD1D, MYBL1, CD302, PIWIL2, PHLDB1, KCNQ4, OGFOD3, BRD3, EPN3, XRCC1, SMPDL3B, NOX5, IL12RB2,
BTD, CD22, PLXNA1, NCOA2, DCBLD2, ZMPSTE24, C11orf68, ARL2, SERGEF, ABCF3, EPS8L1, NIPSNAP1, POLR1E, RNF8, CLEC4M, HBQ1, NUCKS1, ATP9B, FAT2, TDRKH, CLBA1, PRKCSH, ILRUN, LAMB2, MAPRE3,
PANK2, UNC93B1, CLUH, OR1A2, OXCT2, ADH1C, TRAK2, SLC14A1, PAPOLG, CEP131, RDH16, CUL9, EGFR, LAPTM4B, TSN, SMUG1, ATP6V1B1, SEMA4D, ATP6V0A4, MPZL2, ARHGAP1, DEXI, ADD1, DPM3, DCPS,
PEX6, ARHGEF5, GATD3, SRD5A1, USP20, TSSK1B, CXCR3, ATP11B, TFE3, S1PR5, B3GALT4, WNT4, AQP5, RXRB

Decreased expression (235):
STARD13, SERTAD3, PCDHA2, FKBP15, NDUFB3, TXNL4B, APAF1, AKR1A1, ATP5PD, NAP1L3, TRIB3, HTR1E, OAS1, GREM1, MARCHF3, SEC23IP, SLIRP, VIP, HAND1, HSPE1, EIF2S2, LY6H, CDKL3, GPR19, ATP5PO,
ADGRB3, ZNF207, SEC61G, TAF9, LIMD1, DAD1, H2BC3, EIF3M, CBX4, LINS1, UBE2B, EYA3, LRIF1, MYT1L, TIGAR, DNAJA2, INPP5A, IQGAP2, PSMD8, CD164, ZNF493, NEUROD6, RAB1A, RPA3, STMN2,
MAS1, MRPL33, TCEAL9, RPS10, ZNF345, BICDL1, GPR85, UBE2K, MYOZ2, NUMB, DPY19L2P2, VIPR2, RAB5C, TOMM22, ATP5F1C, GABRD, ETFA, OSER1, SCCPDH, BRCA2, TTC1, DDX3X, H2AZ1, PDHX, SNRPF,
SCN3B, ODAD2, MYO15A, SH2D1A, NR1I2, EPHB4, DCAF6, KCNA4, PSMA5, BAHCC1, KCNJ8, DEPDC1B, CXCL10, CALD1, RNF185, UBE2D2, WASHC3, MAGEA4, TTC33, XRCC4, PNRC1, CDK7, ASPN, FHL1, CDH12,
MRPS28, CHGB, MFAP3, ALKBH1, SLC66A3, E2F8, ZBTB1, SLC30A3, HJURP, LRRC37A4P, NKRF, CALU, POU4F2, CSNK1A1, UIMC1, MSTN, PDCD5, MACROH2A1, SYCP1, CNNM1, ZNF529, POLR3B, NXT2, MOB4, CAMK2A,
MAGEA10, SMIM2, CAMK2N1, NT5C3A, SPP1, PCLAF, TMPO, HSPA9, BBIP1, ACE2, CDKN3, USO1, NEDD8, OR2B2, UQCRH, ATXN1, UTP3, RAD51AP1, GABRA5, DCK, ATG10, DLX2, TRA2A, CXCL11, TESC,
SCGN, CCNP, RSL24D1, GCG, MAML3, CEP41, RSRC2, ZNF286A, NDUFA5, CFAP20, RBBP6, TRIM9, RAB11FIP3, APOBEC1, NPM1, HTN3, WAC, ANKRD55, MRPL19, ACKR2, HILPDA, UBE2V2, SAMD4A, GNAO1, MMP11,
ELF1, MAGEA12, ASMT, RABGGTB, GDF9, UQCRC2, MAB21L2, PTPRO, CSPG5, TPI1, PDSS1, MKI67, BPTF, RIOK2, GHITM, CD200, SERHL2, FAR2, ABAT, ACADM, CALML4, GLA, NUDT9, LPAR4, CD99,
PPP1R12A, IL12A, NDUFB1, HIGD2A, LILRA3, DNM3, IKZF5, SSUH2, HIBCH, CREG1, PCDH8, TCEAL2, CHRNA6, PPP3R1, CLIC4, GABRA1, ATP5PF, LOC100130331, PDCD6, ARPP21, SNAP91, TAF7, CARHSP1, LAMTOR3, PPFIA2,
VDAC1, MXD3, SULF1, ZC4H2, GRM6, ADAMTS12, NDUFS4, PLCL1, MRPL22, AKTIP

Set: BRD-K99172965
